LJP006 HA1E 24H-QL-XII-47-3.33
Homo sapiens, Enrichr library LINCS L1000 Chem Pert

Set type: genes differentially expressed after treatment with a drug or compound
Resource: https://clue.io/

Up-regulated or higher (121):
- ACD (ACD shelterin complex subunit and telomerase recruitment factor)
- ADO (2-aminoethanethiol dioxygenase)
- AKR1C3 (aldo-keto reductase family 1 member C3)
- ATF3 (activating transcription factor 3)
- BRD2 (bromodomain containing 2)
- BTG3 (BTG anti-proliferation factor 3)
- C11orf71 (chromosome 11 open reading frame 71)
- C5 (complement C5)
- CD44 (CD44 molecule (IN blood group))
- CDK6 (cyclin dependent kinase 6)
- CDKN1A (cyclin dependent kinase inhibitor 1A)
- CDKN2C (cyclin dependent kinase inhibitor 2C)
- CEBPB (CCAAT enhancer binding protein beta)
- CGRRF1 (cell growth regulator with ring finger domain 1)
- CHEK1 (checkpoint kinase 1)
- CHI3L1 (chitinase 3 like 1)
- CHST2 (carbohydrate sulfotransferase 2)
- CNOT4 (CCR4-NOT transcription complex subunit 4)
- CNR1 (cannabinoid receptor 1)
- COG4 (component of oligomeric golgi complex 4)
- CPS1 (carbamoyl-phosphate synthase 1)
- CXADR (CXADR cell adhesion molecule)
- CXCL13 (C-X-C motif chemokine ligand 13)
- DDB2 (damage specific DNA binding protein 2)
- DDX3Y (DEAD-box helicase 3 Y-linked)
- DLX2 (distal-less homeobox 2)
- DNAJB2 (DnaJ heat shock protein family (Hsp40) member B2)
- DNAJC12 (DnaJ heat shock protein family (Hsp40) member C12)
- DNAJC6 (DnaJ heat shock protein family (Hsp40) member C6)
- DPH2 (diphthamide biosynthesis 2)
- DPM3 (dolichyl-phosphate mannosyltransferase subunit 3, regulatory)
- DUSP6 (dual specificity phosphatase 6)
- EGFR (epidermal growth factor receptor)
- EGR1 (early growth response 1)
- EIF5 (eukaryotic translation initiation factor 5)
- ETS1 (ETS proto-oncogene 1, transcription factor)
- FBXO28 (F-box protein 28)
- FEZ2 (fasciculation and elongation protein zeta 2)
- FOSL1 (FOS like 1, AP-1 transcription factor subunit)
- FOXG1 (forkhead box G1)
- GADD45A (growth arrest and DNA damage inducible alpha)
- GAL (galanin and GMAP prepropeptide)
- GALE (UDP-galactose-4-epimerase)
- GOSR1 (golgi SNAP receptor complex member 1)
- GPM6A (glycoprotein M6A)
- GPM6B (glycoprotein M6B)
- HDAC9 (histone deacetylase 9)
- HMOX1 (heme oxygenase 1)
- HP (haptoglobin)
- IER5 (immediate early response 5)
- IFRD1 (interferon related developmental regulator 1)
- IRS2 (insulin receptor substrate 2)
- ISG20 (interferon stimulated exonuclease gene 20)
- ITGB4 (integrin subunit beta 4)
- JADE2 (jade family PHD finger 2)
- KDM5D (lysine demethylase 5D)
- KLF4 (KLF transcription factor 4)
- KYNU (kynureninase)
- LETMD1 (LETM1 domain containing 1)
- LGALS3 (galectin 3)
- LMO3 (LIM domain only 3)
- LOC100505650
- LTF (lactotransferrin)
- MBD4 (methyl-CpG binding domain 4, DNA glycosylase)
- MED13 (mediator complex subunit 13)
- MOK (MOK protein kinase)
- MRM3 (mitochondrial rRNA methyltransferase 3)
- MRPS18B (mitochondrial ribosomal protein S18B)
- MRPS31 (mitochondrial ribosomal protein S31)
- NPDC1 (neural proliferation, differentiation and control 1)
- NR1D2 (nuclear receptor subfamily 1 group D member 2)
- NR4A2 (nuclear receptor subfamily 4 group A member 2)
- NVL (nuclear VCP like)
- OARD1 (O-acyl-ADP-ribose deacylase 1)
- OXLD1 (oxidoreductase like domain containing 1)
- PAN2 (poly(A) specific ribonuclease subunit PAN2)
- PAX6 (paired box 6)
- PHLDA1 (pleckstrin homology like domain family A member 1)
- PLPP2 (phospholipid phosphatase 2)
- PMAIP1 (phorbol-12-myristate-13-acetate-induced protein 1)
- POU2AF1 (POU class 2 homeobox associating factor 1)
- PPP1R15A (protein phosphatase 1 regulatory subunit 15A)
- PTBP2 (polypyrimidine tract binding protein 2)
- PTP4A1 (protein tyrosine phosphatase 4A1)
- PTPRZ1 (protein tyrosine phosphatase receptor type Z1)
- RAD23A (RAD23 nucleotide excision repair protein A)
- RBM34 (RNA binding motif protein 34)
- REG1A (regenerating family member 1 alpha)
- RGCC (regulator of cell cycle)
- RIOK3 (RIO kinase 3)
- RNF138 (ring finger protein 138)
- RNF167 (ring finger protein 167)
- RPA2 (replication protein A2)
- S100A7 (S100 calcium binding protein A7)
- S100A8 (S100 calcium binding protein A8)
- S100A9 (S100 calcium binding protein A9)
- SERPINA1 (serpin family A member 1)
- SIRT1 (sirtuin 1)
- SLC30A1 (solute carrier family 30 member 1)
- SLC35G2 (solute carrier family 35 member G2)
- SNAPC5 (small nuclear RNA activating complex polypeptide 5)
- SPINK1 (serine peptidase inhibitor Kazal type 1)
- SPRY2 (sprouty RTK signaling antagonist 2)
- SQSTM1 (sequestosome 1)
- SRSF7 (serine and arginine rich splicing factor 7)
- STK26 (serine/threonine kinase 26)
- STX1A (syntaxin 1A)
- SWAP70 (switching B cell complex subunit SWAP70)
- TENT5A (terminal nucleotidyltransferase 5A)
- TIMM17B (translocase of inner mitochondrial membrane 17B)
- TIPARP (TCDD inducible poly(ADP-ribose) polymerase)
- UFM1 (ubiquitin fold modifier 1)
- UPF3B (UPF3B regulator of nonsense mediated mRNA decay)
- VCPKMT (valosin containing protein lysine methyltransferase)
- VEGFA (vascular endothelial growth factor A)
- WDR74 (WD repeat domain 74)
- YRDC (yrdC N6-threonylcarbamoyltransferase domain containing)
- ZCCHC8 (zinc finger CCHC-type containing 8)
- ZNF189 (zinc finger protein 189)
- ZNF415 (zinc finger protein 415)
- ZNF451 (zinc finger protein 451)

Down-regulated or lower (195):
PALLD, SYNPO, COL5A1, DDIT4, SDC2, MATN2, DPYSL2, STAT6, PFKL, CTSC, PDGFRL, PDLIM3, COL1A1, IGFBP7, COL18A1, RAC2, PPP1R3C, IGSF3, SORD, LAMB1, HSPA1A, CHST15, SPARC, RIN2, HOXA10,
B3GNT1, PGK1, DHCR24, TACSTD2, NAV2, TIMP3, GNS, THBS1, ARL6IP5, ICAM1, NME4, FABP1, SFRP1, ARG2, CSF2RB, HSP90B1, SUMO3, MAGED1, ITGA4, SVIL, MSMO1, ABCC4, LIPA, GUCY1A1, PHGDH,
TPM1, BNIP3, CWH43, RPN2, INSIG1, LOXL1, GBE1, PLOD2, DEFB1, HSPA2, ADAM10, ACP3, IL32, ADI1, CANT1, LUM, GGH, LAMC1, ALCAM, NR2F2, NEFH, SERPINH1, GBP1, FHL1, TUBB,
FBN1, F2R, ADAM9, TMSB15A, ENO1, HOMER2, IGL, CALD1, FBLN1, EGF, LOXL2, HMGCS1, DHCR7, EMP3, NREP, IQGAP2, CXCL12, LGALS3BP, IDI1, PLTP, LSS, STMN1, KDELR2, SLC16A3, TUBB6,
ATP2B4, CCL2, ADGRG1, DKK3, SEMA3C, ZMIZ1, IGFBP4, MAD2L1, TSPAN14, GNPTAB, MARCKSL1, ADGRA3, SPOCK1, BIN1, PDIA4, PRAME, CD47, TARP, SLC3A1, ADD3, UXS1, ABAT, CD24, FILIP1L, HSPB8,
DBI, CNN3, PTGDS, TNFSF10, SCD, QPRT, ALDOC, CEMIP2, MYH10, PLOD1, MAL, TSPYL5, LAPTM4B, DCN, DDAH2, HSPA8, IGFBP5, CYP51A1, ANXA6, MYO10, CAT, FDFT1, DOK4, TPM2, ACSL3,
PAX8, TMEM45A, CALU, PDIA6, TTC3, CD46, PSME1, LGR4, FKBP11, PLA2G2A, MFAP2, KDELR3, IGHM, CFH, MGP, TSPAN4, HOXA5, AGRN, HNMT, SQLE, FADS2, OAT, IDH2, EMP2, ALDH1A1,
MMP2, COLEC12, PYCR1, VCAM1, BNIP3L, SNN, LDLR, CLIC5, LOX, MYBPC1, SLC39A14, GPX3, HMGCR, TNS1, P4HA2, DBN1, RGS1, TPST2, TGFBR2, PRSS23
